Silenced gene: DDX55
Species: Homo sapiens
Database: CM4AI KOLF21J CRISPRi Gene Perturbation Atlas, Harmonizome

Up-regulated genes (249):
ABCA10, ABCF1, ACADL, ACER2, ACTMAP, ACTR2, ADGRD1, ADGRE3, AGAP2, AGT, AKAIN1, AKR7A3, AMFR, APLP2, ARHGAP30, ARID5B, ARSA, ASAP2, ASCC2, ATOH8, ATP8B3, B3GNT3, BCL2L10, BFSP2, BHLHA15,
BHLHA9, BMP3, BRICD5, BSND, BTN2A1, C10orf105, C11orf42, C16orf96, C20orf144, C6orf58, CAPN14, CAPSL, CBLN3, CBY2, CCDC183, CCNA1, CCT6B, CD53, CDH19, CDHR4, CFAP45, CFAP61, CFAP99, CHADL, CHAMP1,
CHRNA10, CLCN1, CLDN18, CLIC2, CLUL1, CMKLR1, CNTF, CORT, COX8C, CPHXL, CPXM1, CXCR5, CYP39A1, DAND5, DCAF11, DDTL, DEGS2, DHRS1, DMRT2, DMRTC1B, DNAJC28, DPEP2, DRICH1, EDN2, ENPP6,
ERVFRD-1, EXOC8, F10, FAM43B, FCN3, FGF16, FGF23, FNDC7, FNDC9, FOXN4, GABRR2, GAL3ST2, GALR3, GFI1B, GGTA1, GHRHR, GIPR, GJC2, GLIPR1L2, GLUD2, GPR150, GPR35, GPRASP2, GRM2, GSG1L,
GSTT2, H2BC11, H2BC6, H3C4, HAS1, HBZ, HCRT, HES7, HLA-G, IGFL3, IGFL4, INSM1, IRX3, ISL1, ITGA10, ITGAD, ITGAV, JMY, KCNA7, KLHL1, KLHL33, KLK7, KLRD1, KY, LBHD1,
LGI2, LHX1, LONRF2, LPAR5, LRRC32, LRRC39, LY6H, LYPD1, MACO1, MAG, MALSU1, MAT1A, MEFV, METTL25, METTL4, MFGE8, MPZL2, MSMP, MT1B, MTMR11, MUC17, MYBPHL, MYL5, MYO7A, NAA10,
NDP, NOD2, NOL3, NPHP3, NPNT, NRROS, NXPE1, NYX, OR2A12, OR2A7, OR2F1, OR4D1, OR6B1, OTOGL, OVCH2, PAFAH1B2, PARP15, PAX7, PCDH9, PCDHB12, PCDHGA10, PCED1B, PDSS1, PGAM4, PITPNB,
PJVK, PLCH2, PLEKHN1, PLPP6, PPP1R3A, PPP1R3C, PRB4, PROZ, PRRC2C, PTGER2, PTH1R, PXT1, RAB3IP, RASL10A, RBM5, RBP7, RCN3, RFX1, RGS22, RHOXF2, RIMS2, RP1, RTBDN, RTP1, RUVBL1,
SERPIND1, SKIL, SLA, SLC37A2, SLC46A2, SLC5A8, SLC7A13, SMIM28, SOSTDC1, SPMIP8, SPRN, SRPK3, SRRM2, SSTR3, SUPT4H1, TBC1D32, TEKTIP1, TEKTL1, TEX13D, TGM3, TLDC2, TMED4, TMEM132D, TMEM147, TMEM176B,
TMEM221, TMEM255A, TMEM272, TMEM278, TMEM61, TMIGD3, TNFRSF11B, TRAM1L1, TRPC5OS, UBE2E1, UBE2Q2, UBFD1, UCHL1, UPK3A, VSIG10L2, WSCD2, XKRX, ZFP3, ZNF502, ZNF524, ZNF547, ZNF791, ZPBP, ZXDB
